# GSE80537_7_v_2_adhfe1_human

Organism: Homo sapiens
Source: Harmonizome dataset RummaGEO Gene Perturbation Signatures
Set type: gene perturbation
Association: gene-gene perturbation associations by differential expression of genes across RNA-seq samples from NCBI GEO
Measurement: gene expression by RNA-seq

cell line mcf12a mammary epithelial cells untreated vs cell line mcf12a mammary epithelial cells adhfe1 overexpression (RummaGEO, )

Increased expression (12):
- FBXO32 (F-box protein 32)
- GPX1 (glutathione peroxidase 1)
- AQP3 (aquaporin 3 (Gill blood group))
- RPS8 (ribosomal protein S8)
- MCM4 (minichromosome maintenance complex component 4)
- THAP3 (THAP domain containing 3)
- BAG6 (BAG cochaperone 6)
- RPS10 (ribosomal protein S10)
- HES4 (hes family bHLH transcription factor 4)
- PPRC1 (PPARG related coactivator 1)
- RPL35A (ribosomal protein L35a)
- FOXQ1 (forkhead box Q1)

Decreased expression (40):
- FDXR (ferredoxin reductase)
- ZNF451 (zinc finger protein 451)
- HELLS (helicase, lymphoid specific)
- ECHS1 (enoyl-CoA hydratase, short chain 1)
- YBX1 (Y-box binding protein 1)
- NF1 (neurofibromin 1)
- RSL1D1 (ribosomal L1 domain containing 1)
- VMA22 (vacuolar ATPase assembly factor VMA22)
- ETFA (electron transfer flavoprotein subunit alpha)
- HYCC1 (hyccin PI4KA lipid kinase complex subunit 1)
- PPP1R10 (protein phosphatase 1 regulatory subunit 10)
- POLR1A (RNA polymerase I subunit A)
- CCDC51 (coiled-coil domain containing 51)
- MARS1 (methionyl-tRNA synthetase 1)
- PDSS2 (decaprenyl diphosphate synthase subunit 2)
- LGALS3BP (galectin 3 binding protein)
- ADGRE5 (adhesion G protein-coupled receptor E5)
- CDK1 (cyclin dependent kinase 1)
- RBM27 (RNA binding motif protein 27)
- NRBP2 (nuclear receptor binding protein 2)
- PML (PML nuclear body scaffold)
- PSMC5 (proteasome 26S subunit, ATPase 5)
- SAP30BP (SAP30 binding protein)
- MORF4L1 (mortality factor 4 like 1)
- PDXK (pyridoxal kinase)
- KRT16 (keratin 16)
- SCGB1D1 (secretoglobin family 1D member 1)
- IDH3A (isocitrate dehydrogenase (NAD(+)) 3 catalytic subunit alpha)
- KPNA2 (karyopherin subunit alpha 2)
- JPT1 (Jupiter microtubule associated homolog 1)
- CEP57L1 (centrosomal protein 57 like 1)
- ANP32A (acidic nuclear phosphoprotein 32 family member A)
- PKM (pyruvate kinase M1/2)
- GSPT1 (G1 to S phase transition 1)
- IRF2BP2 (interferon regulatory factor 2 binding protein 2)
- NCOR1 (nuclear receptor corepressor 1)
- CTPS1 (CTP synthase 1)
- TOP2A (DNA topoisomerase II alpha)
- TP53 (tumor protein p53)
- TUBA1B (tubulin alpha 1b)

Study: GSE80537
Link: https://rummageo.com/term-search?q=GSE80537
